# CPC014 HA1E 6H-st4062971-10.0

Organism: Homo sapiens
Source: Enrichr library LINCS L1000 Chem Pert
Set type: genes differentially expressed after treatment with a drug or compound
Resource: https://clue.io/

Up-regulated or higher (17):
MBNL1 E2F4 WASHC3 ITGA5 ITGA6 MACF1 NRIP3 ARFRP1 ADRA1A NRIP2 DKFZP434A062 CBLL1 KIF18B PTMA PTK2B CASKIN2 DICER1

Down-regulated or lower (7):
- BZW1 (basic leucine zipper and W2 domains 1)
- ACSF2 (acyl-CoA synthetase family member 2)
- ATXN2L (ataxin 2 like)
- ILK (integrin linked kinase)
- AKIRIN2-AS1
- TMED10 (transmembrane p24 trafficking protein 10)
- RETREG2 (reticulophagy regulator family member 2)
